# Mir-34A Iec Deficient P53 GSE99452 3

Organism: Mus musculus
Source: Enrichr library RNAseq Automatic GEO Signatures Mouse
Set type: genes differentially expressed between conditions of a GEO RNA-seq study

Up-regulated or higher (250):
1700010I14Rik, 2210418O10Rik, A130051J06Rik, A930004D18Rik, Aatf, Abca4, AC182748.3, Acod1, Actg2, Adm2, Afp, Aimp2, Alas2, Alg1, Alg5, Alox12, Alox12b, Amt, Angpt2, Angptl8, Apln, Apobec3, Arl14, Arnt2, BC064078,
Bnip3, Btbd19, Btnl9, Ccdc137, Ccl3, Ccna1, Cd200, Cd200r2, Cd209c, Cd44, Cda, Cdh5, Cdr2l, Ceacam19, Cep85, Cfap20dc, Chil3, Ckap4, Cks1b, Cldn2, Clec2f, Col5a3, Csf2, Csf3, Cstdc4,
Cstf2t, Ctla2a, Cxcl13, Cxcl9, Cyyr1, Dcun1d4, Ddx39a, Ddx52, Ddx56, Depp1, Dio2, Dmkn, Dner, Ecscr, Efhb, Efhc2, Egln3, Eif4a-ps4, Eno1, Enpp2, Ero1a, Ets1, Farp1, Flt1, Ftsj3,
Gapdh, Gemin5, Gjb1, Gm11331, Gm12420, Gm14295, Gm14296, Gm14305, Gm14308, Gm14410, Gm14686, Gm2026, GM20425, Gm2451, Gm27021, Gm3222, Gm4335, Gm4724, Gm5559, Gm5913, Gm6710, Gm7336, Gm7463, Gm7993, Gm9800,
Gng11, Gpd1, Grap, Grhpr, Grn, Gsdma, H2bc27, H3c3, H4c2, Hba-a1, Hba-a2, Hbb-bs, Hbb-bt, Hdac1, Hddc2, Heatr3, Hoxb2, Hp, Hsd3b7, Icam2, Igfbp3, Igsf11, Il6, Impdh2-ps, Inpp5f,
Kctd11, Klhl32, Krt23, Krt90, Lamb2, Larp1, Las1l, Ldb2, Tbx1, Lrp5, Mab21l3, Map3k15, Mest, Met, Mif, Mmp10, Mme, Mmp13, Mmp3, Mmp7, Mmp8, Mmrn1, Mpc1-ps, Mri1, Msto1,
Mybbp1a, Myl4, Ncapd2, Ncmap, Ngp, Nle1, Nos2, Nppc, Nt5c2, Orm2, Osbp2, Pcdhb1, Pcdhga7, Pcsk9, Pcyt1b, Pelp1, Pfkfb3, Pgk1, Pgk1-rs7, Phgdh, Pla2g2e, Plcg2, Plcxd2, Poldip2, Polr1a,
Polr1e, Ppp1r36dn, Prc1, Prrg3, Prrx1, Psmd12, Pttg1, Pwp1, R3hcc1, Rab6b, Rars1, Rbm3, Rcl1, Reg1, Rel, Retnlg, Rgs4, Ribc1, RP23-220F20.2, RP23-234F23.1, Rpl30-ps9, S100a8, S100a9, S1pr3, Scd1,
Sell, Sema7a, Serpine1, Sf3a1, Sgms1, Sh2d5, Sh3bgr, Shmt1, Shmt2, Slc16a3, Slc25a17, Slc25a4, Slc35f2, Sat2, Slc7a5, Slc9a9, Socs1, Sprr2h, Srp68, St6gal2, Stat5a, Stc2, Tanc2, Tarm1, Tbl3,
Tfpi2, Tfrc, Tmem108, Tmem40, Tmem71, Tmem97, Tmt1a2, Trf, Trmt6, Trnp1, Ttr, Ubxn10, Uck2, Usp22, Utp4, Vps11, Blm, Vwf, Wdr74, Zfp677, Zfp965, Zfp968, Zfp973, Zwilch, Zwint

Down-regulated or lower (250):
2010003K11Rik, Abat, Abcg2, Abo, Acer1, Acvr1b, Adam32, Adamts15, Adgrb2, Adgrf1, Adgrg6, Adipor1, Ahnak2, AI854703, Akr1c14, Aldh2, Aldob, Apol6, Aqp8, Atf3, Atoh1, Atp12a, B3gnt7, B4galnt3, BC037034,
Bnip5, Btg2, Ca4, Cables1, Capn9, Ccdc68, Ccng1, Ccng2, Cdkn1a, Ces2c, Ces2e, Clca1, Clca4a, Cldn8, Clec2h, Clip4, Clk1, Col4a6, Coro2a, Creb3l3, Csta1, Cwh43, Cyp2c55, Cyp2d11, Cyp2d12,
Cyp2d22, Cyp2d34, Cyp2d37-ps, Cyp2d40, Cyp2d9, Cyp2f2, Cyp4f40, Dbp, Dgka, Dglucy, Dpt, Eda2r, Efnb1, Elobl, Endod1, Eno1b, Entpd5, Ephx1, Eps8l2, Fa2h, Fabp2, Fam193b, Fcgbp, Fer1l6, Fhl1,
Flrt3, Fos, Fosb, Gal3st2, Gal3st2c, Gcg, Gcnt3, Ggh, Gm10182, Gm10243, Gm1123, Gm12551, Gm14615, Gm15195, Gm16510, Gm28374, Gm4735, Gm5436, Gm5855, Gm6594, Gm7125, Gm7381, Gm7407, Gm8022, Gm8540,
Golph3l, Gpr137b, Gsta1, Gsta5, Gtpbp2, Guca2a, Gvin-ps4, H2-Q1, H3c14, Hao2, Hdac1-ps, Hes2, Hsd3b3, Hsp90aa1, Hsph1, Ifit1bl1, Ifit1bl2, Ighv2-6, Igkv13-85, Igkv6-14, Igsf9, Ikzf2, Inka2, Insl5, Ipmk,
Iqch, Iqgap2, Itgb6, Itih5, Kalrn, Kazn, Kcnk6, Rbp2, Khnyn, Mpp1, Klf6, Klk1, Krabd3, Krt20, Krt27, Lhfpl2, Ly6g, Mboat1, Mcl1, Mep1a, Mep1b, Mgat4c, Mlph, Mnmip1, Mrto4-ps2,
mt-Nd1, Muc17, Muc2, Mxd1, Ncoa3, Nxf7, Nxpe5, Omp, Parm1, Pcdha9, Pck1, Pcx, Pex6, Phactr4, Phgr1, Phlpp2, Pkdcc, Pla2g2a, Pla2g4b, Plcd1, Plscr4, Ccn3, Ppp1r3b, Ppy, Prkcd,
Prss30, Psrc1, Ptprn2, Pmp22, Qpct, Rab3b, Ramp1, Rap1gap2, Rdh16, Rep15, Retnlb, Rhpn2, Rnf39, Ror1, Rpl3-ps1, Rpl35a-ps2, Rpl35a-ps3, Rpl35a-ps4, Rpl35a-ps6, Rsrp1, Saa1, Saa2, Selenbp1, Selenop, Serpinb1a,
Sftpd, Slc13a2, Slc15a1, Slc16a5, Slc17a9, Slc26a3, Slc2a4rg-ps, Slc30a10, Slc30a2, Slc37a2, Slc39a2, Slc49a3, Slc5a3, Slc9d1, Slpi, Sorl1, Spink1, Sspo, Stk10, Sult1b1, Sult1c2, Sult1d1, Sult4a1, Sycn, Syk,
Tesk2, Tfap2c, Tff3, Tgm3, Tgoln1, Thbs4, Them5, Tmem127, Tmigd1, Tmod4, Tmt1b, Tpsg1, Trp53, Trpv1, Tsga10, Ttc22, Upk1a, Wfdc2, Wnt4, Ypel5, Ywhaq-ps1, Zfas1, Zfp37, Zfp467, Zg16

Study: GSE99452
